Organism: Homo sapiens
Source: Harmonizome dataset Tahoe Therapeutics Tahoe 100M Perturbation Atlas
Set type: drug perturbation
Association: gene-drug perturbation associations by differential expression of gene following drug perturbation
Measurement: gene expression by RNA-seq

Increased expression (100):
FN1 ENO1 EDIL3 RAD51B ANKRD28 ABCA1 GPC6 DST LOX LRRFIP1 B2M IGFBP3 MYC FNDC3B KYNU THBS1 ZEB2 AOPEP PARP14 IFIT2 FAM20C IFI6 PLIN2 SCD CA12
PAPPA DPYD SOD2 EIF2AK2 EXT1 NFATC2 RNF213 MAML2 PLEKHA5 MBNL1 C1R ATP2B1 MX2 PTPRK SQSTM1 AKAP12 LRMDA IFIT3 FTH1 CDH2 ETV6 HDAC9 FOS ZMYND8 TRIO
MX1 IFITM1 ZFP36L1 CLIC4 PNPT1 SLC7A11 OPTN EHBP1 HMCN1 CSGALNACT1 ARIH1 NTN4 AKAP9 IMMP2L RHOBTB3 IFI44L RND3 EGR1 KSR1 PTPRR SAMD9 HEG1 CAMK2D GRIK5 RUNX2
PRKCSH RNF24 DPYSL3 ABL2 SYAP1 PGK1 JUN LOC102724023 SUMF1 TNNC1 STAT3 ADD3 ZNF609 FAM13A STAT1 PALLD SPATS2L RAI14 HNRNPU MYO1E SKAP2 LHFPL2 BNIP3 HLA-B CYP1B1

Decreased expression (100):
SDK1, CXCL8, CDH13, HSP90B1, HSPA5, STC1, HMGA2, MAP4K4, GPRC5A, APBB2, EFNA5, MTSS1, SRGAP1, GRB10, ITGA2, ANTXR2, TFPI2, VIM, MSRB3, PITPNC1, CD44, MT2A, PDE4D, PTPN12, AGAP1,
RICTOR, CDCP1, RBMS3, NRP1, NAV2, AKAP13, NUMB, FBXL13, TBC1D8, SERPINE1, NHSL1, DNER, RABGEF1, GALNT18, FUT8, NPAS2, HIF1A, HPCAL1, CACNA2D3, ATXN1, PDIA4, HSP90AB1, DTNA, DCBLD2, NAV3,
PID1, SEMA3A, UBE2E2, RBM39, BMAL2, NRG1, SLC5A3, ANKRD11, RUNX1, TOP1, ELL2, CDK14, ADAMTS6, OGA, RAP1B, UBA6, BIRC6, CACNB4, ACTR2, SH3RF3, KDM7A, ARHGAP5, RASSF8, ZFAND3, PPFIBP1,
NEDD4L, TMTC1, CLMP, PCNX1, HELZ, SNX14, PHLDA1, VEGFC, SIPA1L1, NBAS, RAB1A, EREG, ZEB1, SNX9, ITGB1, CTNND1, MAST4, PRG2, SLC4A7, PTK2, EEF2, TSPAN5, COG5, PLAUR, USP3

Gene list: Binimetinib_NCI-H1792
Binimetinib perturbation in NCI-H1792 cell line (Tahoe Therapeutics)
